Set: Genes Down-Regulated By 0.32 Mg/Kg PDE10A Inhibitor In Striatum Of HdhQ175 Mice GSE89505
Species: Mus musculus
Database: Enrichr library HDSigDB Mouse 2021
Study: GSE89505
Set type: gene signatures collected for Huntington's disease research
Resource: https://www.hdinhd.org/

Genes (41):
Acsbg2, Actrt3, Bcl2l15, Btnl2, Clrn3, Fbxo39, Frk, Hand1, Hmmr, Hnf1a, Hoxa1, Hoxc13, Htr4, Icos, Lrrc69, Map3k7cl, Mat1a, Npsr1, Npy2r, Nts, Pdilt, Pmis2, Prdm14, Rad51ap2, Rasef,
Rnf17, Rnf183, Samd13, Scn4a, Slc10a1, Slc22a2, Slc30a8, Spp2, Stkld1, Tmem139, Tmem184a, Trav15-1-dv6-1, Trpm1, Tshb, Xkr9, Zfp57
